# Genes Down-Regulated In Expression In Striatum From 10 Wk HdhQ111 HD Mice GSE19780

Organism: Homo sapiens
Source: Enrichr library HDSigDB Human 2021
Set type: gene signatures collected for Huntington's disease research
Resource: https://www.hdinhd.org/

Genes (276):
PIGC, DDX46, CAMSAP1, MRPL20, TTC19, NDFIP1, ARF5, MAPT, PLEKHA3, PLCB1, PBX1, TRMT1L, MBLAC2, SP4, CDK7, FBXO9, NOVA1, RAP1B, GMPS, PHF20, PDHA1, PPARGC1B, SERPINB1, DNM3, DLAT,
ITGA6, SLC37A4, SLC12A2, WDFY3, CNTNAP2, IARS1, NAV1, ZC3H11B, SYNE1, GDPD1, GNA13, ATP5MC1, TTPAL, PCDHB3, USP7, PLXDC1, RASGEF1A, TMEM68, KCTD20, EIF4G3, MEF2A, G6PC3, CHIC2, S100B, NUDT19,
CRAMP1, SYN2, YIPF1, MAP3K7, YKT6, PRAF2, CHFR, CGRRF1, SBSN, EFR3A, CPNE3, TLCD1, RASA2, ATRAID, SLC5A3, COX5B, ATP8A1, LDAH, PITPNC1, UBXN2A, SERBP1, ZNF347, PRP4K, SNAPIN, OGFRL1,
SPTBN1, ABHD5, NAV3, SRFBP1, RAC1, PKP4, ZNF608, EXOSC4, WDFY1, SYT7, TMEM65, KCTD9, CASP2, MRPL54, KIF5C, SNRK, ELOVL4, SLU7, PHF8, SMIM10L1, ZNF23, TIPARP, ZFTA, RDX, CITED2,
GSK3B, SCN8A, CDKN1B, LIN7B, STX3, PRR18, CELF4, HDHD2, BANF1, RO60, FUT9, SH3BP5, DUSP8, WDR33, TTC9C, HERPUD2, MCOLN1, ZNF160, INO80C, DNAJC19, CCNDBP1, DEAF1, PLEKHJ1, SOAT1, CCDC50,
PTGES2, JKAMP, PDPK1, WIPI1, ATOX1, SUSD6, SHISAL1, MRPL58, IFT20, ATF4, B3GALT1, ZFAND2A, TAGAP, GALNT2, RGS5, MGP, GNG13, NDUFA6, PDHA2, PMEPA1, PPP2R3A, REX1BD, CADM1, SSH2, PIK3CA,
NR2C2, MAP4K5, KLF9, ZNF665, PROM1, MAOA, DNAJC21, RAB6B, RABAC1, HGSNAT, CASTOR3P, DEGS1, SF3B5, SRPK2, PRPF18, ATG2B, CLDN5, SMIM29, MYCBP2, CASTOR2, MTMR4, SFXN1, CNOT6L, DHX36, SSBP3,
MIGA1, ATXN7L3B, PTPRT, SCAF11, PIP4K2A, SCD, CEND1, AFDN, VPS39, DMAC1, DDAH1, KANTR, KCNIP1, ZBTB14, BMPR2, ITM2A, ACTN4, THOC2, MINDY2, TNFAIP1, CELF2, LMBRD1, HSBP1, ARGLU1, CAPZA2,
FUNDC2, RWDD4, CHD4, BBX, SPEN, HERPUD1, UFC1, BRD1, RAP1BL, PAFAH1B1, KLF6, PNP, SORD, ZNF429, CERK, ZFAND5, RAB14, DNAJC27, UFM1, WASHC4, ZBTB4, ANK3, ABCE1, COPS9, HMGB1,
HDGF, SLITRK5, BORCS7, NAPB, COA3, BTBD8, THOC3, GFRA4, ZC3H15, PRKD3, DNM2, GBF1, ZNF880, SMARCA2, AP5M1, PACSIN1, YIPF4, RNF149, DYNC2H1, KCNC3, IST1, SRP72, UBE2D3, CDHR1, TMEM250,
ZNF329, JAKMIP2, SOD1, MED20, ZC3H11A, GSR, COPS6, PDPK2P, TMTC2, STOX2, ASB1, DIP2A, PER3, MRPL41, SRSF2, ST3GAL4, CNDP2, YWHAB, HARS1, DYNLT3, TMEM234, SMG1, CCNT2, MYO10, ZWINT,
PANK1

Study: GSE19780
